Organism: Homo sapiens
Source: BioGRID ORCS (part 1 of 2)
Library: GECKO v2 (CRISPRn, knockout, Cas9)
Format: Pool, positive and negative selection
Genes scored: 20697
Analysis: MaGeCK
Hit criterion: Score.2 (p-Value) < 0.05
Study: Zhuang X (2019), PMID 31921143

Hits (6347):
MIR1185-2 PLGLB2 MIEF2 MIR3180-2 SCD MIR4690 IFNGR2 CIMIP7 B2M MIR550A2 MIR5093 H3C14 MIR5692C1 ABL1 ANKRD20A3P OAS2 MIR4442 MIR7706 AMY1B ABCB11 PCDHGB2 100616145 MIR6741 MIR8070 KCNQ1
HSFY2 MIR3182 MBIP MIR718 MIR548AQ SMC3 MIR6804 MIR30C2 PHYKPL BIVM-ERCC5 MIR1913 SUGT1 MIR6870 MIR6794 JAK1 MIR6500 IFNW1 CAB39 MIR6847 MIR3912 NKX2-8 MIR4313 TMIGD1 GUCY1B1 TBC1D22B
MIR6750 B3GNT4 GRHPR WIPI2 OTX1 DEFB131B BRPF1 MIR4695 TMEM225 MIR3179-3 MIR28 MIR6835 CYP11A1 DDIT4 MIR606 ZNF28 RBAK-RBAKDN MIR548F3 QRFP PLA2G4D NPIPA5 DYTN CEACAM16 CABP4 ADRA2A
100500815 ANAPC1 TBXAS1 COL7A1 ZAR1 EXOC2 SELP LINC03040 CD79B FCGR2A GSTA3 LCP2 KLK13 IRAG2 HES6 AIF1L MIR4498 XPR1 MIR570 PLK4 GTSF1 NPM1 MIR8078 ZNF658 TCEAL7
MLYCD FERMT1 CNNM2 GTF2F2 OR14A16 THAP12 MSMB RBMY1F MED23 ZFYVE19 CAPSL OSBPL8 PCBP4 WAS MIR526B SNAI2 MIR4435-2 GIMD1 XRCC2 ACSS2 MIR1261 IRF1 SLC35A1 ESPN ZHX3
GNAZ MIR6787 MIR650 PAGE2B MRPL21 VNN1 UBXN8 MIR1255B1 KIR3DL1 KRTAP10-4 RGS5 ALDH18A1 INTS12 MIR6730 MIR4777 RBL1 TLR1 MIR4528 FAM124A PCDHGA5 BRD1 ZFP36L2 EPB41L1 KDM5C MIR3911
GC HHIP SYNPO NOMO3 ZBED10P MSI1 SNRPF MIR4790 LIN7A TXNDC9 ETHE1 SLC12A2 ADNP2 MIR4749 CENPT NLGN3 LEKR1 CA14 RPTN GK2 ARHGAP6 ZNF777 SLC8B1 TSR2 MIR6882
C5orf22 RNF175 CETN1 FAM181B IL1RN PCDHB15 MIR1255A KLF7 TRIM74 MIR6837 SPMIP9 LOX IER2 ARHGAP25 MIR4644 POTEC BLOC1S6 HIBADH RIMBP2 RNASE6 PEX5 CYP3A5 IFNA8 MIR450A1 NARF
SCAF11 KMT2E MIR3658 PFKM MCFD2 UBP1 MIR4437 PRSS46P RASGEF1B MIR607 LRP6 PLA2G2D CAV2 CIB3 BSPRY MIR3064 OR51B6 UBE3C SNX14 FOSB MIR6763 NAB2 KCNB2 MIR4722 MIR4436A
FOXP3 MIR548AO MIR4492 FBLIM1 GSC2 FAM43A DQX1 MIR4716 PTHLH CRACR2A PRDX3 MIR548A1 MIR8058 MYLK3 PRAMEF8 NFXL1 CDCA4 MIR583 GOLPH3 TOLLIP PRKN PBOV1 MIR6884 MTRNR2L7 MYB
SLC2A5 MIR578 TNNC2 TUT7 REM2 MIR519A1 SLC26A11 TRIM4 CTSH PPARA ZNF442 MIR6076 BPIFC MIR1293 MIR600 MIR3133 CLEC4G ONECUT3 ULK4 SLITRK1 MTR MIR569 RIC8B DMTN CHUK
NUTM1 MIR3714 COA1 CDC14B OR5P2 KRTAP4-6 ILDR1 UPP1 RNF113A KANSL1L SLC43A3 MIR3606 SAMD12 WDR38 SPHKAP PRLHR A1CF TRAPPC6B OPRPN PNLIPRP1 XRCC6 MIR383 CGA MAPKAPK3 RNF122
SETMAR TBX22 MIR5579 GALNT13 MFAP2 MIR6855 SNAI1 TUBA3E OXSM DET1 FOXA2 FAM53C DOLK CHST10 MIR1302-7 STAT1 FBXO8 CAPN5 PRLH MIR4446 GBA1 KLC4 LHX2 MTMR14 RASA3
LRRFIP1 NRROS SDR39U1 MIR320B2 TRUB1 GIPC2 LYPD1 OR9A4 DERL1 TRIM44 MIR299 STMN1 UBALD1 MYOZ3 ADAMTS4 MIR6514 EI24 PTPRA PAX2 MMP11 EHMT2 PTPRH MIR4782 LGALS8 MLN
MIR7157 MIR6124 MIR5004 ACTR2 HRH2 EPAS1 TMEM191B MIR548AM AKT3 CREB3L2 ABCA3 IL24 HGC6.3 BTG3 EIPR1 ITCH CDK14 LRRC4 MEST MIR3615 ADCY4 TCF4 MIR4765 SLC35G2 ME1
ANKS1A COMT COL11A1 TBX19 HPD AMPD2 MIR3619 CEP120 OR2C3 ELP5 MIR4540 PRKAA2 SLC3A1 MIR4524A GPAA1 STX17 MIR450B PPP4R3A MIR603 CPS1 TBP MS4A3 TRIM68 KRT72 XIAP
PSG11 MIR3197 VDAC2 LEO1 RHD FXR2 SERPINA3 BNC2 CEP250 SAMD4A PDE12 HINT2 GGTLC2 MIR6828 KEL PRDX1 DNAJA3 DYNLT4 GPBP1 PRR4 MEX3C SATL1 KIF26B N4BP2L2 SCARF2
PLEKHG7 MAS1 APOL5 CCDC15 DEFB134 DRAM2 PCYOX1L NKX2-3 BTBD7 NDNF TBX3 EID2 VCL HSPA14 CDH10 LRRFIP2 KLK11 IDO1 ALDH4A1 EFHB SIGLEC1 NAA16 NKX3-2 KRT20 SP110
MIR3146 PYDC1 ABHD13 TINAG ELMO2 KCTD3 PTGR3 FRG2C LACTB SMNDC1 FANCI KRTAP1-1 CEP89 TPT1 LHFPL2 MIR5739 SRSF7 CYB5R3 ENHO TMC2 MIR7109 CRYGB MIR3660 DNMT3B U2AF2
CARD11 NDUFAF2 ZNF598 MIR5092 ARHGAP18 IGSF8 HEATR6 CRYBB2 MIR551A OR4D5 RAMP2 THAP4 TRIM36 C11orf65 SLC38A3 MIR6877 SPMIP5 HERC5 ARG1 MIR1243 PCDHGB5 SLC50A1 OR4P4 RFC1 LYAR
RBM18 GPR75-ASB3 AP5Z1 CD82 CARD19 FGF23 YIPF5 ORC6 RELA TCF7L2 SHISA7 SLC18A1 DHFR2 MIR3185 GSR MIR3156-1 ZNF814 CC2D2B SLFN13 MIR4266 ZDHHC8 PLOD2 ANGPTL4 CLUL1 OR10Z1
MIR561 SAMD1 HSF2 RGS9 PLCZ1 SPINK9 PET100 CLIC1 CCNJL INAVA ZNF584 AIFM3 OXTR CPEB3 SUZ12 ODAD1 CARF C11orf48 RFX3 MIR363 APPL1 KCNH2 HTR2B GRM6 NSD2
KCNH7 LIG1 AADAC GJA10 FGF3 MIR525 IL1B SUMF2 SSX5 KCTD6 POPDC3 TRAPPC12 METRNL SAMSN1 BMF SIAH1 TRAF3IP2 TPSG1 EGR2 ANKZF1 HACD1 SGSM1 SPA17 TMEM52B RUVBL1
KLHDC2 ABCD1 TTI1 ELP1 AMER1 ADIPOR1 ERG28 FGF2 CRKL PCMT1 USP7 TNFRSF8 GSTO1 GMEB1 COL1A2 TSLIG3A DCAF12 PGC PRR25 DTHD1 MIR4671 RSPH4A ABI3 CCL24 PTPN12
GPA33 BIRC6 PCDH1 PDE1B CATSPER4 XRN2 PAPOLG DPH6 SEC16A UCK1 H2AZ1 TOP6BL ARHGEF40 ATL1 IBA57 CCK PBLD GRK3 ZNF689 MIR181D XCL2 MIR335 MIR105-2 LRRC26 RPS27A
ST6GALNAC4 MIR4430 FAM185A MIR5008 MIR548H1 RPL22L1 MIR1281 MIR144 MIR505 NDUFA1 MIR4287 EML5 LSM1 NEGR1 FANCD2 PALM SCN10A MIR484 ABCA9 POU5F1 MEMO1 BCL9 PRCD EML4 MOV10L1
SPINT3 OSR1 CHMP5 BTBD16 MIR6879 BAG1 SLC7A4 P2RY10 MIR548I2 CIART TMEM174 MIR4447 ACKR3 SEM1 BRWD1 DRG1 IVNS1ABP CCHCR1 VSTM1 HACL1 MIR339 ARID1B MIR4530 RPGRIP1L PEAK1
HCRTR2 SPIRE1 KRABD4 GHSR PLPP2 CFD PADI3 RIN3 ITGB1 MIR651 MIR2861 AR VAPA CTNNBL1 ABCB1 COL9A1 CCN2 ATP13A4 TRABD2B TSSK2 THUMPD3 SPEF2 GPRC5B TMPRSS11B SCAPER
IFT81 ACSL5 CSN2 DSPP APTX RPL3L SDCCAG8 MIR1302-6 ZNF749 RALGAPB CCPG1 PLXNB3 QARS1 ACAN MIR4656 AIRE SLC9A4 DPCD TRIM58 HTR1D B3GNT3 REM1 ATP2A1 C2orf68 TMEM158
JADE3 ABCB9 CAMK2G STRN LYST DEFB113 TAF1L EFHD2 MIR4687 GPR37L1 ANKRD39 CNR1 GABRB1 PRH2 PTX3 OR4E2 CMYA5 TMTC4 IFIT5 MIA MIR1203 DCHS2 PURB SRSF5 MEP1A
PTK2B RSPH10B2 RABGGTB PRSS38 KANSL1 SLC7A3 PROP1 MIR4277 MIR1277 GIT2 PAXBP1 OR5M11 MIR128-1 DUXA NFE2L3 ELF3 WDR5B GCM2 CDHR4 MATK TWF1 FGF4 ELAPOR2 STOX1 MIR4321
PDRG1 IL11RA TRO OGFOD3 CFTR UBE2Q2 TRIM55 HIRA INSM2 CCDC112 FGF6 MIR6760 TC2N APOL4 GUCY1A2 CLPX MIR1207 ZBTB41 IDE MYNN POLR3D MIR6504 MIR4274 CMTM1 CLIP4
SRMS GSTT2B DHX35 UMODL1 MIR222 ZKSCAN4 SETBP1 TNNI2 SEMG1 NBN LGI4 GARIN4 CCL27 SYT14 MIR6775 XRCC4 KIF5A AXDND1 MROH1 PGCKA1 ULK2 IL17C KRTAP4-1 TNFRSF21 FGF13
POLR2I MIR6834 GOPC MIR378H MIR4283-2 SHISA5 DUSP8 NANOG SOX6 PSENEN STON1 P2RX7 LRRC42 OR1S1 DCAF1 OR2V1 GPCPD1 NR5A1 EMID1 TRPC5OS TMEM215 WNT6 PKLR OR7G3 SLC6A15
MT3 BMP2K IGFBP6 MIR6827 MIR5699 RAB11FIP4 MIR4256 MIR4257 FCAMR CNTRL PPP3R2 CHRNA4 MIR6085 FN3K MIR3148 PIK3R4 CD69 KRTAP13-1 SCG2 PLXDC1 FASTKD1 FGF7 KPNA7 DUT SSR2
C17orf100 UQCR11 MTHFD1L REEP5 TFF2 OXCT1 FLG2 DLX5 GPR141 RNF217 ARL3 PDCD10 TRIP13 TMEM95 GRIK3 SAMD7 DUSP14 MIR4264 CETN3 CES5A MIR6127 ILF2 TERF2IP SHCBP1 HCFC2
PSMB11 ABHD3 RAMAC DACT1 ESCO2 CLNS1A MIR1288 CDK2AP1 SDK1 APOBEC3G RAPGEF5 MIR4754 CCNI TOGARAM1 MIR4303 PI4K2A GLRA4 SPATA18 ACER1 CHRNA7 NAT8 CNGB3 MIR190B PTH1R PIGA
CDKN2A PHLDB2 RNF43 IL31 MIR3974 NACA DHX30 ZNF729 CYSLTR1 MTBP TIFA ACTC1 MIEF1 CLDN17 ZNF98 MIR6774 CNTNAP3B LY6K CRYM PRSS16 GNG3 ASL ADGRF3 DENND2A RNF41
PNPLA6 ERGIC2 MIR6850 CCNYL1 TRIM10 MIR4252 DNAJB3P MIR20B GLTPD2 ISOC2 MIR4520-1 MIR5094 MIR450A2 M1AP ODAD2 MOB3B CLMB ALDH3A1 CYB561D2 KIFC2 ADCYAP1R1 RNF2 ITSN1 ARHGEF19 OR52K2
SLC39A2 MIR6813 PCNX1 CCNH TRIM48 SGK1 MIR3917 DLX6 SEC24B IL5 MLPH H1-7 FOLR1 PSMB3 TRIM5 PGBD2 UFSP2 C2CD2 PGLYRP4 USP34 SPRR4 GPN3 CRADD SSC5D MIR4733
MILR1 MRPS33 SMCO2 CD46 GINS1 TSPAN31 ARHGEF17 HSPB8 WBP2NL DNAJC28 CPM TIMM17A MIR4286 THRB ART4 SNTN SLC5A4 GNAT1 OR51S1 UNC5D IFT22 MIR199A1 OR8K3 PFKFB3 FGFBP1
ADISSP RASL10A NFKBIZ DGKI ABO MIR4484 HNRNPH3 PARP1 ZNF766 NSUN5 USP37 EFNB3 SOFU1 POLB EDC4 MIR4662A CREG2 PNLIPRP2 H4C7 SPATA32 MIR6874 DNMT1 DOCK11 BBS12 DUSP4
F9 SLC2A13 DNAAF10 NAIF1 BPGM CTRC KRT35 TSN SPTY2D1 MRS2 FAR2 SCAMP3 GANAB CCDC102B CDK7 MIR4326 TMED8 BRK1 FZD3 APCS NPPC PIGM SLC26A4 ZDHHC12 PIK3C2G
C1orf53 PVALB CCER1 HAUS2 CTBS APBB2 PPEF1 PLLP RRH ARHGAP42 RASSF6 SLC25A21 SLC16A5 ANXA3 RHOT1 ASB8 HCK PHF21B MIR508 NDUFS5 ING3 MIR101-2 KXD1 PYGL ADAMDEC1
CLEC9A SRXN1 CPLX4 TMEM169 DVL1 APLF ORMDL1 PRTN3 LRRTM1 HLA-C MAP7D3 CNN1 CRNKL1 TLNRD1 AP4S1 ALDH8A1 EPHA2 KIAA1217 PTPN18 RNASET2 ZNF217 CYB5R4 DBNDD1 TFAP4 DDX18
MTMR6 TMEM68 LTB4R RPL39L PRKD1 LEMD1 COL14A1 MIR4483 AHCTF1 APOL6 MAPRE2 RFPL2 NEU3 DECR2 ARSF BEND6 MYH7B NANOGNB ACVR2A CARD10 SLC35B3 NAGPA OR8D1 ETNPPL FAM209B
MIR3124 CMC2 MCRIP2 ATXN2 TUBGCP4 MIR5698 SYNDIG1 OR1D2 TMEM45B POU2F2 ASCL3 SNAPC1 MIR4737 LRFN1 GLOD5 RTL10 GRM5 DDX46 SUN2 CLEC5A MXRA7 RPIA MYL3 TFAP2C PNRC2
AP1S1 RBFOX3 RPP14 RARB C20orf173 CEP295 PIPOX MIR4327 ECM1 OR7G1 CABLES1 PKP4 ORC2 SCO2 CTC1 MIRLET7C GATA1 OR9K2 CIDEB MRPL16 EP300 TTLL11 CLRN1 PTPN1 DNAJC11
GDF7 DALRD3 ZNF721 PUM3 MCTP2 MIR4455 EVX2 MSANTD2 MMP26 CHMP2A MIR302D MVP SSPOP H2BC13 RNF223 APOA1 MIR8065 S100P PILRA ZNF326 MIR4262 OR51B4 STRADA EPO HDGFL2
CCDC142 CCDC38 ZNF132 KRTAP10-8 IFI6 CAVIN4 AGFG2 CDHR3 MIR203A KLRC4 LRRC38 POMT1 DCX HERC6 ZSCAN2 ZNF479 NOS1 IGFALS UPB1 CTTN CLDN25 MIR548AE1 ST3GAL2 ROPN1B ACBD3
MIR4677 MIR16-1 CYTIP ELK4 SUPT20H PKDREJ PIGK PLEKHF1 MRPS26 CLDN11 STAP1 FIZ1 EPHA7 MIR3940 MYOM2 ZNF583 INPP5F CPEB4 H2AB1 MARCKS SPRED1 UBQLN1 HOMER3 CSHL1 PRPF39
HYAL4 PITPNA MIR8062 MAT1A KRT71 ZNF616 HLA-F HADH CLIC4 ZSWIM8 NEU4 MORN5 BIN3 AMH PLAC8 CACNG2 MAGI1 MIR19B1 FSIP1 PIGN GPR158 STAM2 MIR6742 USHBP1 SHOC1
SNAP29 ALAD AKR1C1 ZNF395 CHAT 100616353 ACTR1A VANGL1 RAD23B MIR188 ERICH6 BMP2 LRRC71 CTSL ELOVL5 RLF SLC4A5 SENP2 SDF2L1 PCED1B NR4A1 MIR4315-1 PHC2 MED8 ZBED3
RAI2 RLIG1 AMBN MIR4499 UGCG CHN2 KIF24 TAB2 PCDHB5 SATB1 H3C15 SEPTIN11 USP38 BAG6 RAB31 ICE2 PCCA DENND1B GATA2 SNX30 SMARCA5 TTC39C ZNF101 RNF114 FAM110C
AP1G2 PPBP ARMH4 UBE2L3 PANX3 FASTK OR10T2 PGM2 RPS6 IARS1 LMNB1 DRG2 NRIP2 PRPS1 ATP2C2 ZNF805 OCSTAMP CST2 PRICKLE2 TCP10L2 SLC36A1 ZNF70 CAPG SLU7 CRYAA
KRT16 NOTUM STYXL1 RXFP1 SGK2 FAAP20 RAB23 TUBG2 CFAP53 ZBTB45 HCFC1R1 FHIP2B DMAC2L SLC27A3 GCNT1 SPINK8 TG MTHFR ETV4 LILRB5 BTN2A2 GPR19 ONECUT1 CYP7A1 ABCC4
MAD2L2 BTBD10 KCNRG TBC1D24 SOSTDC1 NCAPD3 CRYGD RNF31 CABP2 EXD1 CPPED1 SLC16A7 PNMA8A TRHDE IGLL1 ACD ATP6V1A SPMAP2 RFC3 ZNF512B DEFB119 LYPD2 IP6K1 SLC35G1 LPCAT4
GNA15 MINK1 YIPF2 C8orf34 KRTAP2-1 ADAM21 SLC26A9 NSDHL ZFP14 PAPPA2 DMRTC1 SIPA1L2 CDX2 SEMA4G RBM22 FASTKD2 LRRC20 BCL11B LPAR6 SLC19A2 SLC22A15 RAB3IP ZNF211 NGEF JMJD6
TMEM41B NTS MSANTD3-TMEFF1 NDUFC2 KBTBD7 CC2D1A RBM46 GJA8 EAPP TCTN2 INSRR MEF2D NEMF GPAT2 ZNF770 CEACAM8 PTPRB CEBPE FRAT1 CA12 UVRAG TFB2M ZMIZ2 IFT43 TOPAZ1
ERAS ZRSR2 RNF130 LCLAT1 TRIM24 TMEM185A MYL1 CYP3A43 TXNL1 C6orf141 PRDM12 TMEM119 GLIPR2 DELEC1 PEPD TCF20 PPP1R3A ENO4 ARHGEF39 SLAMF9 FBXO24 SUV39H2 RAB36 CLASP2 PRR11
INPP1 PIAS1 DORIP1 RIMKLB CHRD TBX2 SH3BP5 SLC35A3 MARVELD2 GRIA1 C15orf61 CUL7 TSPAN12 TMEM209 DBF4B KRT84 RAB27B EFR3B SH2D3C LRRC10B CNST NFKB1 SLC25A31 SRGAP3 LSP1
MMUT ELOVL3 BCAP29 PLPPR4 TSPAN17 PPAN SHOC2 ARMC3 STEAP1 TCEAL2 ZNF561 NPBWR2 EEF1D PLSCR3 ZNF185 TMX3 STIP1 ATOSB RUFY2 CDK5 MRPL37 UMPS FTCD CEP57L1 NPY1R
FNIP1 BLCAP YIPF7 SMCO1 ASPRV1 HEXIM1 FGFR2 SPON1 EIF4A3 B4GALT5 FAM151B ITPRID2 NMT2 ERC2 POU1F1 TMEM120A TNS3 CCDC89 WDR83 SLC25A4 GNA14 MRE11 TNFRSF1B PRDX5 MOBP
MYLIP QNG1 FAM107A GLI3 FBXO4 NEK5 SERBP1 CDON MREG PDE3A DMAC1 CLP1 GRAMD4 CACNA1D TMEM176B ZDHHC18 FTSJ1 ACADS KRTAP5-1 BMP4 UQCRQ MS4A2 PDE6C MBOAT2 OR6B3
CDCA2 METTL9 MRPS17 ENPP3 FAM168A DEFB123 SLC9A8 NR2F1 OSBPL5 SCAI PSME4 KCNH4 LLGL1 ZRANB2 PAGE5 LCOR FKBP4 IL17D INMT LINC02872 PPCS ASCL5 RRS1 HACL2 FBXO42
OXCT2 CLEC2D ASGR1 LPA RBM17 BACC1 HRK USP18 GPATCH1 SOX14 GLYAT LAMTOR3 RARRES2 MRPL55 ANXA2R OR10J1 NINJ1 PKIB RAB5A CCDC88A GABRG1 ACTA2 MTRNR2L2 SELPLG CCDC14
PSAT1 ATXN7L3 SEL1L2 ERC1 MNMIP1 COX7A2 EPHX2 COLEC12 PAK3 KIF20B MED13L ADGRG2 EPG5 ARL1 LARS1 BCR MBD2 RING1 TMEM255B TDP1 TTC5 FLACC1 ZNF85 TNNT3 LRRC28
LY96 UQCRH ZNF845 ACSS3 LINC03106 PRKDC ADCY7 FLT4 MATN2 FA2H RIPK4 JAK2 NEXMIF GPR119 TMEM61 SYCP2L MSLN KLHL41 PARP3 CAPZA2 DDX49 KRT23 DNAJC6 CIBAR1 DCBLD1
SRCIN1 ERRFI1 ACAA2 BACH2 ACKR4 MAFB RNF220 DENR ANGPTL5 PABPN1L SPATA22 ZDHHC5 PUS1 SOX3 NLE1 HOMER1 PTGIS KCNS1 CBX1 DGCR6L RTP4 CLSTN1 IHO1 TRIB1 MRM1
CTAGE1 THPO GJA5 RASAL2 NDUFB1 NET1 WWC2 PRSS54 SIRT2 KYNU ANKRD33 SKA2 VN1R1 NECAB2 SORCS2 MAPK1 PRSS57 TATDN2 ACBD5 TSPAN14 ASPDH CLEC4F MORC1 ADH1A HSPB1
SHISA6 HUS1 PTGES3 OR5T1 SERPINB3 PPM1F UBE4A PEMT ANKRD18A MACO1 KLHDC10 MPP7 C2 TOX2 RDX POGLUT1 CYP24A1 ATP5PB ANKRD12 USP25 SPINK4 HPCAL4 GCNT3 TEKTIP1 GSDMB
MYH1 ADA2 ABHD11 AS3MT C1GALT1C1 CLSTN3 RPL5 MBNL2 CIBAR2 SDS CENPX UNC13B SERPINA4 ERN1 SPANXN3 MYO19 RDH16 ADCY10 GIGYF2 GATA6 IRS1 GIMAP8 TSPOAP1 DRC11 MMP21
TMEM86B EPB42 HEPH EXOC3L2 ROBO1 ZFY CTNND1 TSC22D4 SNPH PTEN SLC13A1 SNHG32 DACT2 RNF212 CTDNEP1 SPMAP2L COMP MCF2L KIF21A ADAMTS15 HLA-E ARSK TMF1 KANK1 GPNMB
NUFIP2 ABCA6 PLCD1 DLG4 ATP5PD NSG2 INKA2 PRPF4 FAM78B B3GNT9 PFDN4 RBM20 DTWD2 INTS14 UBTF POLR3G CPNE6 FUBP3 DIO2 ZFPM2 INS SLC17A6 C9orf40 SECISBP2L TMEM204
RBM10 RADX GLRX3 EME2 INVS GPR31 TAF4B GIMAP5 KRT6B CLCA2 DGKE SPNS2 TECTB POLR1G EVC2 TXN MRPS18A WNT7B MAGEB10 GRIP1 SYNE4 PSG3 ERCC6L2 DOCK10 TRNT1
ZNF286A DCAF4L2 GLE1 HSD3B1 C6orf132 SCRN2 AMBRA1 ADGRB1 AMOT MICAL2 MISO1 FAM171B SLC39A12 APOC3 CAMTA2 ZNF654 RS1 MUC22 SLITRK2 MUC12 PRH1 RSPH1 POLR2H CHDH TAFA3
ANTKMT BRD2 SLCO1B3 ISG20L2 IRS2 GJB3 SYCP2 OR2A2 ITGB1BP2 SLURP1 INIP MBLAC2 PITX3 FRMD7 GLUD2 OR10A5 DLL1 OTOG LYSET CDH4 ZFP28 NLRP9 DNAJC13 OSM LCE1F
PHYHIP ARHGEF5 MEP1B LMO2 TP53BP1 RAD51AP2 ING2 HTR4 TMEM217 CUX1 GALC FAM124B DHX8 HDDC3 GTPBP6 RNF139 GRM4 SEMA7A SLC16A1 CD5 OSBPL7 DIPK1B HHAT CRP NFATC2
CEP95 H3-3B EIF1B C12orf57 STX2 DEAF1 ZC3H12B POU5F1B IKZF2 ANGEL1 TLR2 TMEM196 STRN4 TIMM8A MAPK11 C9orf72 STRA8 SYNE1 RNASE13 OLFM2 TLK1 CDK12 OR5AK2 MPL SCGB2B2
GZMA UROD SERPINI2 CCR10 LILRA5 GPR26 NPR2 KHDC1 C11orf58 PAX8 PDHA2 KAZALD1 OR5C1 C19orf81 RNF187 TMEM231 OR6C68 ASAP1 LZTS1 FXYD7 ESS2 EEF1AKMT1 PTGIR FADS1 CALCR
ESPNL MTFR2 FAM218A FAM240A CTDSP1 OTUB1 ZFYVE16 BCAN FIS1 TRIM50 RXRA ARMC8 SCN2A TTLL12 BCL2L11 IQCF2 TMEM182 LRRIQ1 NRN1L CYP2A6 KLHL18 DIRC1 GLYATL1 CPB1 RGS3
JOSD2 ASAH2 SOWAHA ASPA PYGO1 RANBP6 HTATSF1 RND3 FOXF2 PON2 CLEC4E ZC3HAV1L GABRG2 CAV1 ATP5F1C TXNRD2 ACTR1B FAM20B CD300LF GGT5 CSPG5 DBNL CNGA4 NR1D2 ITGAL
PITPNC1 HERC3 PLA2G2F SPEF1 CLPB CUBN NEUROD2 DPYSL2 GOT2 F7 YBX3 RALYL BCOR PRF1 PSMB5 MYO7A VPS50 TIGAR CHCHD10 DPY30 MRPS35 KCNC4 METTL18 DCST2 IQCE
ATP5PO XYLT2 DDX28 CFAP410 MRGPRX4 DOCK6 TAP2 PTH2 C16orf96 ABCC2 CIMIP2A CUL1 ASB12 SYCP3 MRAP2 LY6D IL4I1 SPRY1 PMFBP1 TSR1 STYX CYRIB ARL15 NUP62CL TM4SF19
ZBTB21 MRTO4 SPATA31C2 BEX1 ADORA1 BANK1 RUNX1 HNRNPA2B1 SLC25A44 BCL3 KRT32 HLA-DRA C6orf118 TAF6L CTDSP2 VAPB IPO13 OR4N2 ZDHHC19 TNFSF14 GALR2 PFN4 BZW2 TIMP3 NGLY1
POP5 PRKAR2B TAF2 OR4S1 KRTAP9-6 SLX4IP IPO4 C10orf88 AKR1B1 NPPB FGFR3 ATG4C ACAD9 SLC25A36 GCM1 BARX1 SNX29 TLX1 F2RL3 ACSL3 FAM24B TMEM38B ZNF575 KDM3A INO80C
LINC02897 GFER TMEM200B LURAP1 RASSF9 CHRM5 PRDM1 NLRP10 RIMS1 CRHR1 CYP2D6 YWHAQ ALG12 GABRB2 TFDP1 ARG2 CCNDBP1 WRNIP1 KIRREL3 BCKDHB NCKIPSD MYORG GRXCR2 COCH MICALL1
VTCN1 XRRA1 MYLK TMX1 ZNF440 DNHD1 CDRT15 GAPT PTGDR2 WIF1 HTR1B OR4F17 JAK3 TEAD3 S1PR3 EBF4 IFRD1 NEK11 ZNF491 SAE1 HS1BP3 CTXN1 SCN5A OR10AG1 RTL8C
CYP2A13 COMMD2 STAMBPL1 NRBP2 PARP4 COX7C PHETA1 TRAF3IP3 INTS5 DUSP16 ASIC2 BRIX1 PPCDC ERVV-1 SCGB2A1 PRDM2 ZNF775 INO80E PDF OR5W2 FANCB ACTL7B ACADSB SACK1G TCF21
LRRK1 CUZD1 CSNK1A1 RCOR2 LRRC17 XPOT MAP2K3 MRFAP1 PGAM1 IPO7 MAN1C1 SRSF6 ERMP1 BAZ1B SERPINE3 SAMD14 CSTL1 EMC6 SOX12 SLC39A14 CSMD2 B9D2 TNNI3K SP4 TCFL5
CPNE2 EGLN2 GJA3 GPR139 SH2D7 SLC9A9 ADGRB3 ZSCAN31 CERT1 GATA3 CHIT1 DOC2A CAND2 EIF3M MYL12A EFCAB12 TMEM237 SLC25A38 PIGZ LDLRAD2 GYS2 EZH2 KLK7 CXCL17 LRRC56
KANSL3 ZNF552 TAF3 CLEC19A IQSEC3 INTS8 TIPE3 GOLGA7B OAZ3 GRID2 PPP1R3C CRYZL1 CA11 KHDRBS1 HAGHL CHAD RPS6KA2 SOAT1 NAA38 PHC3 CDC42EP1 DDB2 DOC2B FERMT3 RASL10B
ZCCHC3 GAD1 COL6A3 PRELID3A CALR3 ARID3B NHEJ1 TMEM244 CCDC146 KLHDC9 RRP9 VSIG1 ZNF23 GGTLC1 MAMLD1 LRP5 SIX6 HEATR3 ZNF420 FAM131B PDAP1 OR2D3 SAPCD2 LRIF1 MRPS18C
ZNF112 ZNF787 ZNF593 SC5D CLN5 SFRP2 SLC9D1 DRC8 ST8SIA2 SLIT1 PRICKLE4 JCAD MTX1 PSEN1 CAD TFPT ZNF415 AATF CENPB ARHGAP45 PES1 MYH14 DMRTB1 IFNLR1 CS
SLCO2A1 GNRH1 TPRG1 MRPL20 RRP1 NRARP DCANP1 TOMM34 NQO1 TMEM248 TMCC2 ZNF486 ADGRG4 WAPL KRTAP19-6 TCEA1 LRP1 CARNMT1 MAP7D2 FPR3 KRTAP29-1 ATP1A2 ANXA1 GLP2R MMP27
ADCK1 DNAAF3 VPS11 CCL13 ZNF557 GAMT SDHAF2 RGSL1 H4C13 SMURF1 GRHL2 STON2 SPHK1 PAGE1 AKR1B15 GATAD2A GALNT12 GPSM2 SLC18A3 ULBP3 ACTR3 NBEA MMP23B ATP5MJ DTNA
EIF3C JOSD1 DDX21 TFCP2 PRDM14 EEF1B2 COQ10A CCDC183 GABARAP POLR3C C1orf198 TAS2R14 LCE3D CDV3 USP22 PRR15 KIF2C CSGALNACT1 ZNF554 SFXN4 TRPC4 ZBTB40 HRAS EHD4 INSIG2
ELP4 TUSC2 COQ2 CXXC1 RABEP2 OR52N1 DNMT3L LGI1 C7orf57 PTGES2 HELZ2 HHIPL1 JHY ORMDL2 PRKAG3 OR4K15 SYK NES CC2D1B USH1G TXNDC11 LINGO1 GPAT4 FAM219B CETP
NGRN CENPA REN SEC22A MRPL45 SNRNP25 ARID5A RNASE11 LCNL1 OR52I2 SNCA TXNRD3 ZNF17 ZNF684 NLN LETM2 AARS1 GIMAP2 TMEM115 GNB1L BBS1 ENPP6 MAPKAPK5 DEFB129 TAPT1
FAM53A EVPLL OCRL FGB TRAF3 TPBGL OXER1 CROT TSPEAR AIG1 MFAP4 STX7 SCG3 TREM1 DUSP12 TBPL1 CDC25B MRPL50 MRPS7 SPEN MKRN3 LSM4 NKAIN3 PNLIP LTO1
KLHL26 DSG4 NMD3 LYL1 RASEF SHC2 H2BC11 CGGBP1 TMEM131 HOXA5 PRKRIP1 RSPH3 GSG1L GPR6 CDYL2 PRPF6 ZEB2 MAP3K8 GPBAR1 CES4A MSH4 ZMYND8 TST KRTAP4-7 TFG
CACNA1A RGL2 DNMT3A SIRT5 USP39 H3-5 SHISA8 TRMU GOLGA6A KIFBP PSMB2 ETFDH CHAC1 KLHL3 CPSF2 THSD7A FFAR3 ARHGAP29 HGSNAT PRR20A SLC19A4P PDLIM2 B3GNT2 MAP4K1 PGAP2
TIMM10B ZNF485 DEFB132 STAT3 MAB21L4 WIPF1 HEXA PDHX A3GALT2 PKD2L2 ZNF672 HTRA1 HLA-DPA1 PUF60 OR51F1 UBA7 FANCG GIGYF1 INSL5 COX17 COX6B1 ZIC4 EIF2S1 CIMIP6 STX11
REXO5 ITGB2 ZNF785 CEBPZ SMARCD1 NTM CEP68 DEFA6 HECTD2 DGKZ DNAJC2 MYL4 SEMA3A GUCY1A1 FAM174B CYP4A22 GEMIN7 CUL9 KRTAP13-2 RIMS3 ZNRD2 CDC25C ITGB3 WNT8B H1-2
BMERB1 CRK BRF1 TCHP CFI RPS4X PARVG CA9 TMEM150B CACNA1H EPN2 KCNT2 IL10RA SLC25A46 UPK3A IP6K2 TRIM40 MCIDAS GADD45B CD200R1L RHPN2 PPP1R1B TSSK6 LUC7L3 MTERF3
ARRB2 TXNDC2 DTD2 MYO9B SLAMF1 DYNC1I1 PAQR5 BEST4 ARL14 SUPT20HL1 GPHA2 WDR54 DLST UQCC2 BCL2L2-PABPN1 LELP1 HDAC9 DPP6 LANCL2 SLC16A14 TYW2 TMEM179 GSDMA HOXA1 UCN
LYVE1 C12orf60 PRKCE CLDN1 CDKN1A TSC22D1 SPCS3 SNX31 FBXL3 KRTAP9-1 DENND4C SPR S100A6 SOX2 TMED5 MCRS1 AMD1 MRPL28 ENTPD6 ENG REXO1L1P TMEM87A TMEM134 GXYLT2 MYH11
BLOC1S1 OSGIN1 AGTRAP OR5K1 NDUFAF6 KIR2DL3 PDLIM4 XRCC5 METTL14 ATXN1L PHLDA1 MRGPRG GNE IQUB KHDC3L USP20 DEPP1 TP53BP2 EHD1 PC RBIS MEDAG RCN2 SAPCD1 AKAP9
LINC01619 INA HSPA1A EXPH5 ELP2 SMIM3 NR0B1 PAK6 BIN1 SAMD11 PAH SOX17 DBR1 ELOVL1 PMPCA NPR1 ZPR1 ITPK1 CARTPT MOG MAP7D1 CHRM2 FCHSD2 ALPK3 TSEN34
CD8A BMS1 ZZZ3 RASSF4 SP1 STAMBP KDM4B HCN3 TBC1D13 KCNIP4 ABCB4 CTAG1A RAB41 CTNNBIP1 GSTP1 C9orf153 IRX1 TLE5 OR2D2 TLE4 TRAF2 NTSR1 GLIS1 POM121 ALOX12B
SLC25A28 AP1S2 ZNF8 OBI1 GLRA2 IL17RB CCDC39 IZUMO1 LAPTM4B DHODH ARHGDIG PSMD1 TSR3 CTSF SPDYE3 BCL11A PNPO MPLKIP CLCN1 THOP1 RANBP9 SLC41A1 ZNF582 STARD10 AOC2
ARL13B PTGER3 CARD14 GPRC5A NT5C3A LGALS9B PKN2 CCP110 NKD2 RUBCN CWH43 AASDHPPT FAM162A ANAPC2 PRAMEF15 GRB10 TAS2R39 FNDC3B ASB18 IL13 ATG2B HSPB3 PHLDA2 CCER2 RXFP3
MEF2B ZBTB48 SUPT7L CDH20 RPN2 ZSWIM2 ITSN2 CCDC87 KIR3DL3 SOX9 PATZ1 ADRA2C RHO HOXD12 ARHGEF16 PROM1 FLJ44313 ATG10 SNRNP35 DPH5 GOLT1A MYO3A RRP36 CYFIP2 STUB1
FAM181A CHPF GPATCH3 BPNT2 WLS CPZ RACK1 IL5RA SRSF4 CDH6 STARD3 RAD21L1 TBC1D25 SAYSD1 ADGRE1 CENPM PPEF2 SIGLEC6 HOOK3 PAM16 C19orf38 SPANXB1 RPL19 THNSL2 USP50
DZIP1 GAA ZFP57 GNG8 ABCA1 SNAPC2 PXMP2 SMIM15 PARP12 TRPT1 TGFBR3L RPS3A EXOSC6 CHST8 PBX4 RPL36A SIMC1 ROPN1L UPF1 NOD1 MLXIP CCS ZNF527 RNLS PALM2AKAP2
FBXW9 CYSTM1 NR0B2 PTRHD1 YAF2 KCNMB1 CCNY ZNF576 IGF1R H2AC21 ADAMTS2 OR6C1 CCL1 KIF23 DEUP1 COL9A2 GORASP2 NPSR1 LRP3 DNAAF1 TF FOXL3-OT1 AGAP2 SPTBN2 LIG3
SPMIP10 CT62 MC5R KIAA0232 CASP14 PASK TSACC PRTFDC1 AIP C1orf35 METTL1 SPTAN1 RAVER2 FBN2 H3C4 DHDDS CADPS2 LRRC37A NANP MTRNR2L4 EDEM2 GNG10 CCDC42 EML2 AFG2B
ZNF572 PLCL1 STK32A METTL22 NOP16 C1QTNF3 JPH4 COX6C HNRNPLL IL1RAPL1 HEATR1 MADD SNRPD1 C2CD4A TMEM125 PSMA4 EMC10 RASSF1 HAUS4 CORO2A OTUD7A PROK2 NPHS1 LETMD1 TSEN2
PDE5A SYTL2 MRGPRX1 RELL2 PRR7 STAC SCAMP4 N4BP2 PPP2R5E ALDH3B1 KDM3B FABP12 CLDN4 ALG13 CCM2 BCLAF3 G6PC1 SORCS1 SEPHS2 HLA-B SMC1B KRTAP21-2 ZMYM1 TFAP2E SNAP47
KYAT3 NBR1 C2orf42 GCLM RBM44 ANKRD44 APOL3 SLC7A13 ACTRT3 COL16A1 IFT172 SIGLEC7 AAGAB DSCR4 BHLHE41 PIM1 GAL OR2B2 KRT7 SLC44A1 VAMP8 PRXL2B HNMT OR10K1 TMEM219
IFI30 SLAMF6 GTF2A2 MMP28 C8orf58 THOC1 ZNF248 GALNT14 PRSS53 APEX2 USP26 C17orf58 NANOS3 TEX13B OFD1 LINC02906 TMEM150A THBS3 LMF1 KCNJ4 BLID ZSWIM6 RGMA MKNK1 SLC25A47
PRDM9 APOBEC3F SLC24A3 HOXA10 CAPZB ENSA DDC RSPRY1 SMIM13 TNIP1 SSBP3 EMILIN2 KANK2 VCP PLXDC2 SLCO1B1 CACYBP GUK1 CAMSAP2 RBBP6 DGKB FER LAT2 SUPT20HL2 CHAF1A
TAL2 ARHGEF28 NPLOC4 OGG1 MAP3K21 SLC38A12 CBX5 ARAP3 C4BPA PTPRC FLOT1 ZNF518A INTS9 LIPH TAMM41 TMEM132A PVRIG P2RY8 PJA1 DUSP22 CDH15 TBC1D15 AFAP1L1 GGPS1 PIK3C3
TLN2 ALPP MNAT1 METTL3 BASP1 TSBP1 RAB42 MR1 NFE2L1 FAM13B EPOR FLNA OSBP PPP1R3B RPA3 CPT2 VWCE POLD2 COL17A1 ZNF488 CRTAC1 E2F2 SLC17A4 NUP155 CLCNKB
ALX1 GLT8D1 MAP2K1 HTR3B KDM1B TMEM63C NOXA1 C6orf52 C8orf33 LDHA SMAD6 HOXB6 PDK2 C2CD4D MAGEE1 NFIB SLC25A17 DHX9 ITGA1 HHEX PEG10 ARHGAP39 MDFIC WNT5A EXOC8
PAAF1 CABP7 SH2D3A ZNF69 KCNMA1 DNAJB6 LAMB2 CCDC33 MTERF1 TCAF1 TP53 PDS5B SBK1 PARL CDO1 TACO1 VSIG10 INHBA GALNT6 FBXO9 SIGLEC10 KANK4 PHLDA3 IRAK1 RPL10
NLGN4Y PLA2G4E OR2T11 PRSS35 NUMBL CYP27A1 PAX5 BZW1 ATP2B3 MYLK2 FBLN2 TMEM198 PDE4D SLC13A2 PAFAH1B3 CACNA1B TBC1D10C GART TCEANC2 PTPRCAP TUBB2A MFAP1 FRMPD4 RPH3AL-AS1 LRATD1
ARMC1 HS3ST6 SQOR TIMM10 TBCD ST18 DRC2 GLI1 PCF11 SLC45A1 CEP170 OPTN ATF7IP2 ATXN10 CYP26C1 JADE1 MT1A NUP42 ANOS1 CCDC184 MCF2L2 SYNM SLC18B1 RAPH1 COPS3

Screen: Cancer cell response to natural killer cells in K-562, IL-2-activated NK cells 0.3 Ratio of effector cells/target cells
enes with a negative beta score indicate knock-out of the gene results in increased sensitivity to natural killer cells, genes with a positive beta score indicate knock-out of the gene shows reduced sensitivity to natural killer cells
Cells: K-562 (Chronic Myeloid Leukemia Cell Line)
Setup: NK cell exposure, 2 Days, IL-2-activated NK cells 0.3 Ratio of effector cells/target cells
Phenotype: cell proliferation
